Organism: Homo sapiens
Source: Harmonizome dataset LINCS L1000 CMAP CRISPR Knockout Consensus Signatures
Set type: gene perturbation
Association: gene-gene associations by differential expression of gene A following perturbation of gene B
Measurement: gene expression by L1000 assay

Increased expression (250):
FASN, HS2ST1, ACAT2, POLE2, SLC37A4, DHCR24, COL3A1, SERPINA1, IL1R1, INSIG1, OLFM4, LSM5, ZNF395, VTCN1, SELENOP, RAPGEF5, ALOX5, C4BPA, IRS1, CD320, HMGB3, CHST15, SPON2, SDC2, TMSB15A,
RAPSN, DMBT1, KIF20A, GSTM3, HMGN3, SCAND1, SLC35E2B, MXRA5, LEF1, LMO3, COL1A2, ZDHHC17, FADS1, CXCR4, CTSH, SPARC, CD99, PPL, ASPN, LGR5, NUSAP1, MGP, SKP2, PTP4A3, GJA1,
LY6E, COL6A2, SYBU, PRDX2, PAN2, NCAPD3, DDHD2, SFTPC, STT3A, ACKR3, COL15A1, NIPSNAP2, G0S2, NMU, COL5A2, ALDH3A2, MRPL12, ADO, ACTL6A, GLA, THYN1, MAOA, SLC24A3, TPSAB1, HLA-DOB,
CDC45, MATN2, HNRNPA3, OGFOD3, TIA1, SCD, SELENOF, EMP3, PPP3CA, NUTF2, HNRNPR, TIMELESS, SPON1, RAB21, MMP2, PCGF2, HMGB2, FRZB, RAMP1, HSD11B1, SUB1, THY1, YTHDC2, NPM3, TK1,
LUM, ADIRF, APOB, FBLN1, DCPH1, P4HB, GNG10, ACSL5, AGPAT5, EFR3A, COL6A1, DENND2D, PAFAH1B1, RBBP8, NTS, CIT, EMP2, ARNT2, TTR, TUBA1A, CRIP2, IFT57, AKT1, PAPSS1, SUN1,
C7, DDX42, PRR15L, EI24, BGN, CEP57, MUC1, NUP107, ALDH1A2, SEC23A, REG1A, TARDBP, WFDC2, EIF4G1, LGR4, NXN, TBC1D9, FUBP1, CCNB2, CNPY3, ITPR3, PMM2, RAD51AP1, SERINC5, SYNE2,
LRP4, SHMT1, TNS3, IARS2, SMYD2, NUP85, ANGPTL2, INTS1, SFTPB, ARID4A, NOTCH2NLA, APEX1, SORD, CCNL2, RAB25, TBL1XR1, VPS28, AKR7A2, RTN1, RACGAP1, CFI, MOXD1, KIF18B, RAB20, LDOC1,
IGF1, CXCL14, DEGS1, SLC25A15, LHFPL6, LBR, TMPRSS4, ZBTB5, DPYSL3, FUT1, EMC9, VAMP1, SNAP25, PHTF2, NHS, CADM1, TMEM70, COL18A1, ELOVL5, RBM8A, CDCA3, GRAMD4, CST6, NQO1, TRMT5,
SEMA3F, ZNF217, GPC1, METRN, MARCO, SERPINF1, SHB, CCDC47, APOD, HADHA, PTPRE, FANCG, TMEM106C, ACACA, CDC42EP4, SCG5, BIRC5, ZFC3H1, SEPTIN2, ESYT1, FASTKD3, NADK, SEPTIN10, ESPL1, AEBP1,
PGD, TMPO, SLC5A6, MTARC1, COPS4, ASPM, REV3L, KCNK3, CNTNAP2, RCN2, ELAC2, WDR77, ISYNA1, MRPL19, MKNK1, PRELP, PPIH, MAD2L1, CETN2, SPTSSA, ADAM9, EFCAB11, MMP9, TMX1, EDRF1

Decreased expression (250):
S100P FBXO11 HSPA1A PDZK1IP1 EGR1 KLF9 FAM30A CRYAB PITX3 ERAP2 BEX4 MAFF HSPB1 MAN1C1 CDKN1A RHOBTB3 PLP1 TIMM22 FIS1 RGS1 ZNF91 CXCL13 TNFAIP3 TSC22D2 COG7
RRAGD CLCA4 AZGP1 SLC2A10 CRISP3 TARP MVP AKAP12 SNCA BAG3 HMGCS2 TCIM PLK2 GALNT12 AKIRIN1 TFF1 IFI44L CALB1 HSPA2 ATF3 TNFSF4 MGLL CAMK2N1 AGTR1 MBL2
BBOX1 JUNB WARS1 DNAJB2 MARCHF3 OXTR GADD45A PRKAR2B PTGER4 CREM ELL2 BMP4 RFC2 KIF5C NMRK1 GATAD1 JMJD6 GPR183 TOX3 TIPARP PPP1R15A ZFAND5 MCTP1 SMAD3 TGFBR2
ZMAT3 TNFSF10 SYT11 ZNF394 CEBPG MALT1 SRC KRT20 HMOX1 GPR137B IER5 MAL RUNX3 MFAP3L FOXG1 CST7 SOX10 DNAJB1 FAM107A RAI14 TMEM47 KLF4 P2RX5 ALDH1A1 CLDN8
PHLDA1 AGR2 ASNS AREG MMRN1 NR4A3 STATH RIOK3 SLC35D2 PRKCH AKAP9 FABP7 DUSP2 RFTN1 IFIH1 INSM1 ASS1 HLA-DQA1 SELE RCAN1 IQGAP2 ZBTB10 GREM1 BMP2 CXCL8
RHOBTB1 ARL6IP5 ITK MT1X BAALC CCL20 HSPH1 HSP90AA1 AOC1 SOD2 OSBPL1A CXCL12 S100A7 CAVIN2 PPP1R16B CD69 ATP8A1 YPEL5 IFI27 RALA TPM4 DNAJC12 CTSW H1-0 DNAJB9
ARAP2 TRIP6 ALDH8A1 BCL2A1 RABAC1 SERPINB2 PLCL2 SERPINA3 DEPTOR BIRC3 TUBB2A NRCAM CHAC1 IL6R GADD45G CLIP2 SLC14A1 DHRS2 INPP4B FLT3 CAPG KYNU ABCG2 STAT1 PIP4K2A
EPB41L3 SLC44A4 TANK GLIPR1 MAST4 CEACAM1 GALNT1 TLE4 TRAF1 ITM2C SLC17A5 OPTN PADI2 PCOLCE2 PCK1 CDR2 ADGRE1 ZC3H12A HTN1 CTSD FABP5 ARHGEF6 TICAM1 DUSP5 KPNA4
ANXA1 SOCS6 ATP8B4 ITGB3 SIDT1 RASGRP1 RIPK2 SCGB2A2 YRDC PER1 ABCB1 SYNE1 GALNT14 MAP7 IRS2 NEBL CAPN3 ZEB2 PPARG CYTIP IER3 PDK4 LRRC31 TNIP1 ZIC1
NOX4 CD59 SMURF2 RABGAP1L P4HA2 MEOX2 ITPKB GNAS CRABP1 RHOF INHBA CLDN10 PTK6 COQ10B CRTAM LYST CXCL3 DDIT4 AXIN1 BUD31 RPS27L ANGPT1 BASP1 HSD11B2 FMO2

Set: C5
complement component 5. The protein encoded by this gene is the fifth component of complement, which plays an important role in inflammatory and cell killing processes. This protein is comprised of alpha and beta polypeptide chains that are linked by a disulfide bridge. An activation peptide, C5a, which is an anaphylatoxin that possesses potent spasmogenic and chemotactic activity, is derived from the alpha polypeptide via cleavage with a convertase. The C5b macromolecular cleavage product can form a complex with the C6 complement component, and this complex is the basis for formation of the membrane attack complex, which includes additional complement components. Mutations in this gene cause complement component 5 deficiency, a disease where patients show a propensity for severe recurrent infections. Defects in this gene have also been linked to a susceptibility to liver fibrosis and to rheumatoid arthritis. [provided by RefSeq, Jul 2008] (NCBI Entrez Gene Database, 727)
Link: https://ncbi.nlm.nih.gov/gene/727
